Gene list: Srf Destabilizes Cell Identity GSE90034 1
Species: Mus musculus
Database: Enrichr library RNAseq Automatic GEO Signatures Mouse
Study: GSE90034
Set type: genes differentially expressed between conditions of a GEO RNA-seq study

Up-regulated or higher (250):
2900026A02Rik, AC149090.1, Acadm, Acly, Acot1, Acy3, Adamts4, Adamts1, Add3, Adh7, Adnp, Aff2, Agap3, Agpat3, AI467606, Akt1s1, Angptl4, Anks6, Apbb1, Ar, Arg1, Arhgap30, Arhgef10l, Arid1b, Armcx2,
Armcx6, Artn, Asap3, Atp6v1f, Atp9a, Bex3, Bmf, Btg2, Cd24a, Cd82, Cd99l2, Cdkn2a, Cebpb, Cic, Clstn1, Cmpk2, Col4a5, Col4a6, Cope, Cox5b, Cpe, Creb3l2, Cspp1, Ctxn1, Cyba,
Cyp26b1, Dcn, Ddah2, Dhrs3, Dlk1, Dmrta2, Efnb1, Elapor2, En1, Enpp5, Etfb, Fam171a2, Fasn, Foxp4, Galnt10, Gamt, Gbgt1, Gbp6, Gbp9, Gdpd2, Glul, Gm3194, Gm38317, Gm4779, H1f10,
H2-K1, H2-T7, H2bc4, Hcfc1r1, Hdac5, Hdac9, Hic1, Hoxa10, Hoxa7, Hoxd8, Hoxd9, Id1, Id2, Ifit1, Ifit3, Ifitm2, Ing4, Irf5, Irf7, Isg15, Islr, Itm2a, Bri3, Itprid2, Kcnh2,
Klc3, Krt19, Lars2, Lgi2, Lonrf1, Lox, Lpcat1, Lratd2, Lrrc32, Ltbp3, Lzts2, Macroh2a2, Maged1, Maged2, Magel2, Man2b2, Mapk3, Marcksl1, Mark1, Maz, Meis2, Mex3b, Mfap4, Mgst1, Mknk2,
Mmp11, Mpdu1, Mrps18a, Msi2, Mx2, Ndn, Ndufa7, Ndufs7, Nfix, Nfkbia, Nhsl2, Npr2, Nrep, Nrp2, Obsl1, Id3, Osr1, Pafah1b3, Pak3, Pbx1, Pcdhga7, Pcdhgb5, Pcgf2, Pdzd4, Pef1,
Pfdn2, Pgm5, Pgrmc1, Phyhd1, Pja1, Plekhh3, Plin2, Plin3, Pmepa1, Pnma5, Pnma6e, Ppp1r9a, Ppp2r2b, Prrg3, Ptov1, Pwwp3b, Pmp22, Tns1, Pyroxd2, Rcan2, Renbp, Repin1, Reps2, Rnf130, Rnf144a,
Rnf25, Romo1, Rpl18a, Rpl28, Rpl37a, Rpl41, Rps16-ps2, Rps19, Rps2-ps6, Rps26, Rps28, Rps29, Rps4l, Rps6-ps4, Rsad2, Rtl8a, Rtl8b, Rtp4, Satb1, Scmh1, Septin8, Sfi1, Sh3pxd2b, Shroom2, Slc25a1,
Slc6a8, Smarca2, Sncaip, Sorl1, Sox2, Sspn, Stat5b, Steap4, Stmn2, Syvn1, Tceal9, Tead2, Tecr, Tesk1, Tex19.1, Tle5, Tm9sf5, Tmem119, Tmem150a, Tmem164, Tmem176a, Tmem176b, Tmem63b, Traf4, Tril,
Tro, Tsc22d3, Tsc22d4, Tshz1, Txnip, Ubc, Ubqln2, Ucp2, Usp18, Vamp5, Vgll4, Vps51, Wasf3, Wnt6, Xlr3a, Zbtb12, Zbtb47, Zfp275, Zfp358, Zfp36l1, Zfp618, Zfp629, Zfpl1, Zmym3, Zmynd8

Down-regulated or lower (250):
1700123O20Rik, 4930447C04Rik, Abcc1, Abracl, Acta2, Actg2, Actr2, Adam19, Aggf1, Akap11, Ankrd28, Anxa6, Ap1s2, Ap3m1, Apod, App, Appl1, Arhgap31, Asph, Ass1, Atad2, Atp10a, Atp10d, Atp13a3, Bche,
Bmpr1a, Bnip3l, Bpnt2, Cacna2d1, Cald1, Camk1d, Camk2g, Camkk2, Casp12, Cbr2, Cbx5, Ccser2, Cd320, Cdh11, Cdk18, Cln5, Cnn1, Col23a1, Col4a1, Col4a2, Col5a2, Cped1, Csrp1, Ctxnd1, Cyp1a1,
Diaph3, Dis3, Dlx2, Dock4, Dock5, Dstn, Edil3, Ehbp1l1, Emb, Endod1, Epha5, Erlin1, Ero1a, Extl3, Fermt2, Fgf1, Fhl1, Flna, Flrt2, Gabra1, Galnt7, Ganab, Gfra1, Ghitm, Ghr,
Gja1, Glipr2, Glud1, Gm10163, Gm10709, Gm12112, Gm15542, GM28048, Gm5776, Gm7332, Gmfb, Gnai1, Gnpnat1, Golph3, Gramd4, Grk5, Gstp2, Hacd1, Has2, Haus2, Homer1, Hsd17b11, Hspa13, Hsph1, Htra1,
Idi1, Igsf3, Il17rd, Il1r1, Il2rg, Impa1, Itga1, Itga5, Itgav, Itgb1, Itgb3, Khdrbs3, Klhdc8a, Kpna1, Kpna3, Kras, Lama4, Larp1b, Larp4, Ldb3, Ldlr, Lims1, Lman1, Lmo7, Lmod1,
Loxl2, Lpp, Ly75, Magohb, Mapk8, Mbnl2, Mcam, Mmp16, Msrb3, Myl9, Myo1b, Myo1e, Naa50, Naaladl2, Ncoa4-ps, Nectin3, Neto2, Noct, Npm3, Nptx1, Nqo1, Nrxn1, Oxct1, Papss2, Parg,
Pbrm1, Pbxip1, Pcp4l1, Pdia6, Pdlim5, Pfkfb3, Pi4ka, Pip4p2, Plod1, Plod2, Plpp3, Plxdc2, Pon2, Postn, Ppat, Ppp1r14c, Ppp1r2, Prepl, Prkaa1, Prkab2, Psmd6, Ptbp3, Ptges, Ptgs2, Ptk2,
Ptpn9, Ptprg, Ptprj, Purb, Rab1a, Rab3il1, Rai14, Rasa3, Rhoj, Rnd3, Rpl27-ps3, Rpl27rt, Rpl3, Rpl36a-ps3, Rrp8, Samd4, Samd8, Scara5, Sdc2, Sema6a, Sema6d, Serpinb9, Serpini1, Setx, Sfmbt2,
Sgip1, Shisa6, Shkbp1, Siral2, Slc20a1, Slc2a13, Slc35a1, Slc38a6, Slc39a14, Slc45a4, Slc48a1, Slc4a7, Slitrk5, Socs4, Sorcs1, Srf, Ssr3, Stambpl1, Styx-ps, Supt16, Tagln, Tatdn2, Tbx20, Tfpi, Tgfb1i1,
Tgfbr1, Timp3, Tmed5, Tmem123, Tmem167, Tmem181a, Tmem181b-ps, Tmem230, Tmtc2, Tmtc3, Tmtc4, Tnc, Tpm2, Tpm4, Trpv2, Tspan2, Twf1, Ube2v2, Uggt2, Usp54, Vav3, Vcl, Wapl, Wwp1, Zcchc24
